COX7A1
Homo sapiens, Harmonizome dataset LINCS L1000 CMAP CRISPR Knockout Consensus Signatures

cytochrome c oxidase subunit 7A1 (NCBI Entrez Gene Database, 1346)

Link: https://ncbi.nlm.nih.gov/gene/1346
Set type: gene perturbation
Association: gene-gene associations by differential expression of gene A following perturbation of gene B
Measurement: gene expression by L1000 assay

Increased expression (250):
ADI1, SCGB1D2, AKR1C3, CA2, MAP7, FOLR1, BASP1, SCGB2A2, HSPA1A, KRT7, PCNA, VTCN1, GRB7, SCGB2A1, CP, CADM1, AKR1C1, PCK1, CRISP3, LOX, CDH6, ALCAM, CLC, ALOX5, AKR1C2,
BEX4, KRT19, GPX3, COL11A1, KYNU, CKS2, PLAAT3, CD36, KLF9, SPINT2, BTF3P11, FABP4, SLC1A1, LTF, TM4SF1, GPRC5A, SLC25A46, FTH1, CLEC2B, NUSAP1, NR4A2, EPCAM, TACSTD2, ELANE, ENPEP,
PLOD2, KRT18, PTS, POSTN, ZNF395, HBD, TNFSF10, LGALS2, CENPU, SLC17A3, KRT17, HOXB2, PAK1, RNASE2, ANXA3, CAMP, TBC1D9, TPD52L1, DUSP1, PHACTR2, IRS2, ST18, CLIC5, MSRB2, SH3YL1,
CEACAM8, AZGP1, ZBTB38, DSP, FBXL5, DEFA4, H1-2, STC2, NID2, KANK1, ADIRF, ARHGAP29, IKZF1, MGAM, MARCHF1, ASS1, MNDA, LAPTM4B, CHMP6, LXN, CITED2, EFNB2, CXADR, COG7, TMSB15A,
CX3CR1, NOX4, PRKAR2B, CTBP2, CHST15, TSPAN12, FCER1A, PRG2, BBOX1, ABCC4, GLA, SLC25A13, GLIPR1, IDO1, YAP1, DNAJA3, UCHL3, RC3H2, SOX11, KRT8, S100P, EGR1, BAZ2B, GNG11, YPEL5,
RNASE3, TPBG, GJA1, LRRC15, HOMER3, ALDH3A2, CREM, EGFL6, GARS1, UFD1, WT1, PDGFC, SLC1A3, BPI, ADAMTS1, SLPI, CLGN, PDCD6, HOXD3, S100A9, AGO3, PEA15, VEGFC, MDK, CFB,
TRAPPC3, CSTA, PERP, PDZK1, AZU1, LGR5, STC1, TNS3, PTER, ASAP2, AUH, GPATCH8, EAPP, CTSV, PXDN, NVL, PIK3CB, CAVIN1, TLK2, KLK7, SLC38A2, STAM, PPP2CB, ZNF165, PSMD14,
DCTN6, CGRRF1, SPTSSA, KCNK1, ATP6V1E1, INHBA, SAR1B, KCNS3, PPL, INTS6, HBP1, ZNF91, KLK5, COMMD3, LAMTOR5, ATP6V0E1, GSTO1, KLK6, LYPLA1, AREG, MYOF, GPER1, SORBS2, CD55, TPSAB1,
ALDH8A1, SERPINA1, KLK8, HMGB2, ZWINT, SLCO4C1, LMBRD1, ACOT13, FPR1, ZMYM2, ITGB6, SERPINE2, ADIPOQ, S100A8, RABGAP1L, VBP1, COMT, UCHL1, ARPP19, SH3BP4, QDPR, CASP10, RHOD, STOM, GSTT1,
SCG5, EDN1, VCAM1, OSBPL10, CD86, COBLL1, CRIP2, SLC30A5, OAZ3, SLC38A1, MINPP1, WWC1, PDP1, ATP6V1G1, GUSBP3, NXN, TPD52L2, ATP7A, TXNDC15, ARNT2, TULP4, ANPEP, F2RL1, CD40, SNX13

Decreased expression (249):
NFKBIE, SIRT3, EEF1A2, SERPINF1, IGFBP2, SRPX, APOD, ASCL1, BCHE, LGALS1, XPO7, TFF3, FGFR1, TUBB2B, TUBB2A, SRC, ISG15, PRR7, IFI44L, MOXD1, CCN2, SYNM, PALLD, NFATC3, PLTP,
PTGER4, CHKB, TESC, HERC5, SORL1, PTGDS, CEACAM5, GPM6B, PTCH1, PROM1, LY6D, PLK1, PHLDA1, CD99, MSX1, IFITM1, IMPDH2, NCAM1, IL13RA2, KRT1, RNASET2, TNFAIP3, PWP1, CIT, FDXR,
POU2AF1, LAMA2, SERPINB9, HEATR1, FAXDC2, ACTA2, IFI6, MGP, STAT6, CYP26B1, ZMAT3, MUC5B, RPIA, HEY1, NPEPL1, MAGEA12, PLA2G2A, GNPTAB, RAMP1, SMTN, HOPX, PLN, SPARCL1, TMEM255A, ACTB,
NTRK2, NPM3, MATN2, A2M, CD3D, UBE2S, ERP29, SNAP25, MARCKSL1, ALDH9A1, MX1, EGR2, CHI3L2, B4GALT6, RGS10, NRIP3, RFC5, JPT1, ZC3HAV1, HNMT, PCDH9, CXCL12, LPP, SH2B3, ADORA2B,
AGRN, PRKDC, GLTP, RFTN1, GSTA4, ARHGAP6, MAN1C1, OLFM1, IFI44, DPYSL3, VAMP1, OAS2, LGALS13, SOBP, KRT2, DDX11, ALDH5A1, OAS1, SERPINB3, TIMM9, FXYD6, BAALC, LTB, C7, SERPINB4,
LEFTY1, TTC39A, MKNK2, MIA, COL21A1, MARCKS, GPSM2, LIG1, LCK, WDTC1, TRIM28, COL2A1, KLF10, REV3L, NCAN, FBXW7, HLA-DPA1, KCNN2, RAPSN, VEGFA, CCL18, PCSK1, PAX5, FBLN1, OAS3,
RUNX3, ELOVL2, ANXA6, RELB, CD79A, NBPF10, HOXC6, XIC, CLEC11A, PLP1, SUCLG2, LAMB1, HNRNPA1, TRIM22, ISLR, KLK12, CCL5, CXCL14, RNPS1, PLCG1, GYPC, BCAS1, HERC6, MYH11, PITX3,
DES, MCOLN1, MAGEA3, CD27, SERPINA3, PPP1CC, PRUNE2, BPIFA1, ARHGEF9, PSAT1, NRN1, ABHD2, TACC1, IER5, LAMP3, TCTA, H2AJ, SEPTIN6, TLE1, ATP2A2, LRP4, IKBKE, FUS, CACNB2, TAF15,
COG2, SLC2A4RG, PUDP, CD81, DLD, SFTPB, ABCC5, IGFBP5, MAGEA11, RBM38, TMCC2, PIM1, XAF1, HMG20A, CD8A, CHRDL1, FCGBP, NFIB, SAMD4A, SLC35E3, CDC20, REPIN1, TP63, RHCG, PLS3,
LCP1, NDRG4, CHPT1, TNFRSF10B, KRT20, IL1RAP, PEBP1, MEOX2, CLCA1, NAP1L1, LAPTM5, PTGFR, HPGD, SDC3, OSR2, AP2A2, EDNRB, SPAG16, COL18A1, ATP5F1D, PID1, CS, LAMP1, NKG7
